Organism: Homo sapiens
Source: Harmonizome dataset CM4AI KOLF21J CRISPRi Gene Perturbation Atlas
Set type: gene perturbation
Association: gene-gene perturbation associations by differential expression of gene A following perturbation of gene B
Measurement: gene expression by RNA-seq

Increased expression (251):
P2RY2, PON1, MILR1, TBX15, APLN, GJB5, FFAR4, CSMD3, SIGLEC5, TUBB1, GRIA2, FAM86B2, GFRA3, CRB1, TRIM10, RNF151, GPR6, FOLR1, CD96, TNFRSF13B, NR1H4, FAM167B, MS4A4E, IGFL4, HCRTR1,
PRELP, DIRAS3, TAS2R8, C19orf67, BHMT2, DIO3, TAS2R19, ACOT12, PRDM13, JCHAIN, GALR3, CLEC14A, ACY3, LVRN, SPON2, MMP20, CRYGA, UPB1, MYCT1, MID2, ADGB, CXCL2, ADAMTSL5, F7, SHISA7,
GLRA3, PSCA, CPB2, ANKK1, HIC1, LOC124905976, AVPR1B, PROP1, CAPN9, FRG2C, PKD2L1, IFIT1B, ASB4, WNT16, DOK2, TSPAN1, IMPG1, YIPF7, HAO2, IRAG2, CIMAP2, PRRT1B, C4orf54, SRARP, EZHIP,
GSG1L2, CFAP276, CCDC197, MEIOSIN, TAFA3, ODAD1, OR8G5, C15orf62, TRPA1, BBS5, OR7C1, MAGEB1, CLDN9, PCDHB10, CAPN14, RAB41, OR2A5, DDX43, RAET1L, TBX20, AXDND1, C3orf80, SCN10A, MROH5, HNF1B,
LTB, SOAT2, IL16, OOSP1, BARX2, GJD4, SPDYC, CFAP45, KLRF1, GUCA1C, PAG1, HHATL, CTAGE4, PTGIR, ADAMDEC1, KLHL41, GOLGA6A, GOLGA6B, HPX, HMGCS2, PLET1, DQX1, IDI2, STAB2, EFCAB9,
IL17REL, FNDC1, NIM1K, IGFBP7, SHOX2, RNF112, DNAH12, DYDC1, IRGM, CCDC27, LMOD2, SLC6A20, MOBP, GFY, GPR150, GBX2, PPP1R27, LRRN4, CNGB1, TEX29, TRIML1, LY9, DLX2, MUC16, MS4A2,
PPP1R14C, FBXO40, PCDHA13, EPGN, SAMD5, ITGB3, SCNN1B, HTR1B, CRTAM, CMTM5, ZMYND12, PTGDR, NAT16, CHRM1, APOL4, ANKRD33, LPO, CLCA4, PAQR6, NPAS4, CYP4Z1, SLC7A4, DNAH8, AZU1, SHISA3,
LPA, ASAH2, BARHL2, RTN4RL1, AGBL4, OR1B1, TGM1, AGR2, ANKRD30B, SLCO1C1, NPC1L1, POU5F2, KCNK15, DCST2, POTEE, ALG1L2, ADORA1, ASB2, COL6A6, PDE1B, SPPL2A, BTN3A2, GALNT13, ECH1, SMC5,
SNAP47, MED6, SCD5, MYH7B, CALY, MAFA, SPMIP6, MOG, TP73, UBL3, SLC22A13, TBX6, NLGN1, ZNF510, LINC02983, LMNB2, NASP, IMPA1, CYP2U1, AMFR, VWC2L, ARHGAP24, PABPC4L, NIPSNAP3B, SAPCD1,
COL4A1, CD4, CHST14, DNMBP, POPDC3, XNDC1N, FN3K, LYG2, ACRBP, ARSJ, TMF1, GCA, PTGR1, ZNF81, HLTF, MYEF2, HNRNPD, SLC35E3, DMAC1, COG3, SDC3, RBM26, HIPK3, EFEMP1, MCM4,
NUCLEOLIN

Decreased expression (116):
ZACN, VCX, GAD1, RAMP1, SGCZ, ZNF25, BTLA, FXYD2, NPIPB7, VASN, MYZAP, SLC2A5, CLDN14, C5AR1, BRICD5, CA13, BHLHE40, ADGRE3, IGFL3, RNF17, PLXDC1, SYCP1, KBTBD6, PTTG2, ASB18,
LRTM3, ITK, GABRA1, TMPRSS11F, CHRD, PLAAT4, TNFSF4, DEFB131B, H4C6, ABTB1, CSP2, N4BP2L1, LSMEM1, TNFRSF25, OPTC, TF, CFP, SP140L, CCDC158, TBX1, EBF4, DES, ZP3, ST6GALNAC6, ADCYAP1R1,
SWI5, HDDC3, ZNF792, CFAP70, LIME1, SOX30, PDE1A, TM2D3, TRAPPC14, KLHL11, BBOX1, MSR1, CNBD2, DPM2, SDR42E2, ZDHHC24, DMKN, CLTCL1, ARF5, CDNF, SOX6, MARCHF9, IMP3, ZNF770, IL11RA,
CD101, SLC16A6, METRN, PCSK4, FAT4, HMGN1, SHROOM2, TBC1D25, NKD2, CPNE5, LRTM1, ARFGAP1, GRIA4, GTF2F1, ZNF649, ARHGAP45, PPP2R1A, UBC, SAXO1, SIK2, CCDC90B, NTRK3, MICALL1, ETFDH, COPRS,
RPS3A, CNN1, COX6B2, KATNBL1, SGMS1, TRAF3, PRKCZ, PDS5A, SLC47A1, OGG1, RUNDC3A, RUMY1, ARHGAP11A, CEBPD, EIF3D, DNAJC17

Gene list: TTLL2
tubulin tyrosine ligase like 2 (NCBI Entrez Gene Database, 83887)
